Gene set: LJP006 HT29 24H-AZD-8055-10
Species: Homo sapiens
Database: Enrichr library LINCS L1000 Chem Pert
Set type: genes differentially expressed after treatment with a drug or compound
Resource: https://clue.io/

Up-regulated or higher (94):
- FZD6 (frizzled class receptor 6)
- KRT18 (keratin 18)
- RPL37A (ribosomal protein L37a)
- RPL38 (ribosomal protein L38)
- SAMD4A (sterile alpha motif domain containing 4A)
- IRS2 (insulin receptor substrate 2)
- DOCK9 (dedicator of cytokinesis 9)
- LEPR (leptin receptor)
- GSN (gelsolin)
- MYO5C (myosin VC)
- ANXA4 (annexin A4)
- RPL31 (ribosomal protein L31)
- BHLHE41 (basic helix-loop-helix family member e41)
- ITGB4 (integrin subunit beta 4)
- SAT1 (spermidine/spermine N1-acetyltransferase 1)
- CCNG2 (cyclin G2)
- TPD52L1 (TPD52 like 1)
- SST (somatostatin)
- PECAM1 (platelet and endothelial cell adhesion molecule 1)
- MSLN (mesothelin)
- CLDN10 (claudin 10)
- PPL (periplakin)
- BACE2 (beta-secretase 2)
- AHR (aryl hydrocarbon receptor)
- FOXO4 (forkhead box O4)
- HSD17B11 (hydroxysteroid 17-beta dehydrogenase 11)
- CRIM1 (cysteine rich transmembrane BMP regulator 1)
- IDS (iduronate 2-sulfatase)
- RAP1GAP (RAP1 GTPase activating protein)
- MAN2A1 (mannosidase alpha class 2A member 1)
- CAPG (capping actin protein, gelsolin like)
- ASAH1 (N-acylsphingosine amidohydrolase 1)
- PERP (p53 apoptosis effector related to PMP22)
- CD55 (CD55 molecule (Cromer blood group))
- PLK2 (polo like kinase 2)
- ERBB2 (erb-b2 receptor tyrosine kinase 2)
- SPINT1 (serine peptidase inhibitor, Kunitz type 1)
- CD44 (CD44 molecule (IN blood group))
- MBNL2 (muscleblind like splicing regulator 2)
- SULT1A1 (sulfotransferase family 1A member 1)
- MXI1 (MAX interactor 1, dimerization protein)
- RNASE1 (ribonuclease A family member 1, pancreatic)
- KDELR3 (KDEL endoplasmic reticulum protein retention receptor 3)
- SOX9 (SRY-box transcription factor 9)
- GSTP1 (glutathione S-transferase pi 1)
- LGALS3 (galectin 3)
- DUSP6 (dual specificity phosphatase 6)
- S100A10 (S100 calcium binding protein A10)
- RPS11 (ribosomal protein S11)
- ERG (ETS transcription factor ERG)
- OAS1 (2'-5'-oligoadenylate synthetase 1)
- TRIM29 (tripartite motif containing 29)
- SH3BP4 (SH3 domain binding protein 4)
- SQSTM1 (sequestosome 1)
- VAMP8 (vesicle associated membrane protein 8)
- POLD4 (DNA polymerase delta 4, accessory subunit)
- HDGFL3 (HDGF like 3)
- SERPINB1 (serpin family B member 1)
- CDK19 (cyclin dependent kinase 19)
- JUP (junction plakoglobin)
- TM4SF1 (transmembrane 4 L six family member 1)
- ORAI3 (ORAI calcium release-activated calcium modulator 3)
- ACKR3 (atypical chemokine receptor 3)
- EPAS1 (endothelial PAS domain protein 1)
- NQO1 (NAD(P)H quinone dehydrogenase 1)
- CDC50B (cell division cycle 50 P4-ATPase accessory subunit B)
- FABP4 (fatty acid binding protein 4)
- GPX3 (glutathione peroxidase 3)
- DAB2 (DAB adaptor protein 2)
- GAB2 (GRB2 associated binding protein 2)
- CLIC5 (CLIC family member 5)
- MAP7 (microtubule associated protein 7)
- GOLGA8H (golgin A8 family member H)
- KLF5 (KLF transcription factor 5)
- MFAP5 (microfibril associated protein 5)
- MVP (major vault protein)
- SEL1L3 (SEL1L family member 3)
- PNMA2 (PNMA family member 2)
- ATP9A (ATPase phospholipid transporting 9A)
- PDLIM1 (PDZ and LIM domain 1)
- LAMP1 (lysosome associated membrane protein 1)
- GAS6 (growth arrest specific 6)
- MXRA7 (matrix remodeling associated 7)
- VIM (vimentin)
- MN1 (MN1 proto-oncogene, transcriptional regulator)
- COLEC12 (collectin subfamily member 12)
- GALNT12 (polypeptide N-acetylgalactosaminyltransferase 12)
- DAPK1 (death associated protein kinase 1)
- ANK3 (ankyrin 3)
- STXBP1 (syntaxin binding protein 1)
- HLA-E (major histocompatibility complex, class I, E)
- ERBB3 (erb-b2 receptor tyrosine kinase 3)
- CEACAM6 (CEA cell adhesion molecule 6)
- TNFSF10 (TNF superfamily member 10)

Down-regulated or lower (77):
ESPL1 CDC25B PSPH TCL1A GZMK SERPINF1 DSCC1 SCUBE2 GINS2 JMJD6 NAT1 TRBC1 PAX5 TOP2A CENPU LTF SUV39H1 EZH2 AURKA SFRP1 MCM10 SLC7A5 PSAT1 YKT6 CDC6
CDK1 IL7R UBE2C RUBCNL CCL19 MELK NCAPD3 EREG FEN1 CCNA2 PBK CKS1B CHEK2 PRKAR2B LBR CKS2 FCMR MYCBP GEM RRM1 CDC20 LTBP1 RFC3 TNC KIF18B
CCNB2 MYLK NELL2 PPIF MCM4 BIRC5 HMGB2 ZWINT MYBL2 CDC25A RRM2 IGHM FOXM1 POLE2 CCNF MAD2L1 GTPBP8 TK1 FASN RFC2 GINS1 DTL IGL AMMECR1 PCLAF
SNRNP25 LTB
